Organism: Homo sapiens
Source: Enrichr library LINCS L1000 Chem Pert
Set type: genes differentially expressed after treatment with a drug or compound
Resource: https://clue.io/

Up-regulated or higher (108):
C5 RIMS2 NEUROG3 SYNGR3 ARF6 RPS6KB1 NCK1 CASKIN2 XPNPEP2 PTN CRBN INVS ASPN RFPL2 NOSIP ZXDB SPINK2 CEP57 HDC PRR5 ASRGL1 CLN3 DKFZP434A062 NSDHL GOLGA2
AK2 GRK6 HSPH1 ETV2 EP300 NR0B1 PODXL CCR3 IGHM PGAM1 MBNL2 ATP6V0A1 SRGN PLP1 CXCL10 PLS3 CD80 GMPPA HEBP1 SMC1A ARPC2 LGALS8 CEP104 CH25H CACFD1
XK ZNF586 IFI44L SLC38A7 CENPC SQLE CCKAR SOD2 RPL31 BCR ERGIC3 SLC11A2 BSPRY PLPBP NREP SLC3A2 PACRG SH3BP5 HES1 PTK2B BNC2 AKIRIN2-AS1 EML3 PLXNA1 PPP1R14B
KIF5C AASS DTL SLC22A1 ERG ANGPTL2 PDGFRA SIKE1 CGREF1 CYLD HEMK1 SLC30A10 BFSP2 NR0B2 MYO1F ZNF329 DICER1 SSTR3 MELK SPPL2B PCLAF ANKRD12 UTP25 TATDN2 NPAS1
CREB1 IFT122 NQO2 SRC PHGDH HSP90B1 HLF PLXDC1

Down-regulated or lower (45):
- DAXX (death domain associated protein)
- ACYP2 (acylphosphatase 2)
- ANK2 (ankyrin 2)
- DYNLL1 (dynein light chain LC8-type 1)
- SMYD3 (SET and MYND domain containing 3)
- OXA1L (OXA1L mitochondrial inner membrane insertase)
- ARID5B (AT-rich interaction domain 5B)
- CLN3 (CLN3 lysosomal/endosomal transmembrane protein, battenin)
- AKT3 (AKT serine/threonine kinase 3)
- LINC01565 (long independently transcribed non-coding RNA 1565)
- CALML5 (calmodulin like 5)
- COL4A3 (collagen type IV alpha 3 chain)
- TMEM268 (transmembrane protein 268)
- CALR (calreticulin)
- CD3E (CD3 epsilon subunit of T-cell receptor complex)
- DOCK9 (dedicator of cytokinesis 9)
- ATP5PD (ATP synthase peripheral stalk subunit d)
- PDE4DIP (phosphodiesterase 4D interacting protein)
- FAM53B (family with sequence similarity 53 member B)
- PPFIBP2 (PPFIB scaffold protein 2)
- ASCC3 (activating signal cointegrator 1 complex subunit 3)
- MAPKBP1 (mitogen-activated protein kinase binding protein 1)
- BEND5 (BEN domain containing 5)
- ANK3 (ankyrin 3)
- SATB1 (SATB homeobox 1)
- CEP85 (centrosomal protein 85)
- CALU (calumenin)
- STAT5B (signal transducer and activator of transcription 5B)
- DCAF6 (DDB1 and CUL4 associated factor 6)
- NFIB (nuclear factor I B)
- CTNND1 (catenin delta 1)
- RASA1 (RAS p21 protein activator 1)
- BAHCC1 (BAH domain and coiled-coil containing 1)
- HLA-DMA (major histocompatibility complex, class II, DM alpha)
- ESS2 (ess-2 spliceosome associated protein)
- CLINT1 (clathrin interactor 1)
- RBKS (ribokinase)
- UBE3C (ubiquitin protein ligase E3C)
- TIMELESS (timeless circadian regulator)
- CDH6 (cadherin 6)
- SLC2A6 (solute carrier family 2 member 6)
- CD82 (CD82 molecule)
- ABCF3 (ATP binding cassette subfamily F member 3)
- EDDM3B (epididymal protein 3B)
- ABCD3 (ATP binding cassette subfamily D member 3)

Set: CPC013 HEPG2 6H-btb06091sc-10.0
